Organism: Homo sapiens
Source: Enrichr library RummaGEO DrugPerturbations 2025
Set type: genes differentially expressed after treatment with a drug or compound
Resource: https://rummageo.com/

Up-regulated or higher (583):
ABCA1, ABCA6, ABCB6, ABCC2, ABCC3, ABCG1, ABHD12, ABHD15, ACSM3, ACTR3C, ADAMTS15, ADAMTS7, ADAP1, ADCY6, ADGRF1, ADIRF, ADRA1D, AFAP1L2, AGMAT, AGPAT2, AGPAT3, AHCYL2, AKR1C1, AKR1C2, AKR1C3,
ALDH1A3, ALDH3B1, ALDH5A1, AMIGO2, AMOTL1, ANGPTL4, ANK1, AOPEP, APOL1, AREG, ARF6, ARHGAP24, ARHGAP26, ARHGAP27, ARHGAP42, ARHGEF19, ARHGEF37, ARHGEF40, ARID5B, ARNT2, ARRB1, ARSL, ASB4, ATL1, ATXN10,
AZGP1, B2M, B4GALNT4, BAIAP3, BBLN, BCAS4, BCL10, BCL2L15, BCL2L2, BCL7B, BCO1, BICC1, BIRC7, BLVRA, BMERB1, BMP1, BMP4, BUD23, C12orf56, C1QTNF8, C2CD4C, C4BPB, C6orf141, C8orf88, CACFD1,
CADM1, CADM4, CALB2, CAMK2N1, CARD6, CAV1, CAVIN2, CAVIN3, CBR3, CCDC136, CCDC33, CCRL2, CD47, CDC42EP5, CDKL2, CEMIP2, CEP126, CEP95, CFB, CHLSN, CHSY1, CLDN2, CLDN4, CLIP2, CLMP,
CLRN3, CLU, CNGA3, CNTNAP3, CNTNAP3C, COCH, COL18A1, COL6A2, CP, CPEB2, CPNE7, CROT, CRYZL2P-SEC16B, CTSS, CYB561, CYP26A1, CYP3A5, CYP4F12, DACT2, DAZAP2, DBF4, DDR1, DEF6, DENND4C, DES,
DHRS3, DKK1, DNAJC22, DOK4, DPYSL3, DRD1, EBF3, EFCC1, EFNB2, EGFL7, EIF4H, EMC10, EMP1, ENDOV, EPHA4, EPS8, EPS8L3, EREG, ESPNL, ESRP2, ETS2, EVA1C, EXOC3L4, F2R, F2RL1,
FABP6, FAM107B, FAM114A1, FAM149A, FAM162B, FAM20C, FBN1, FCGRT, FGF13, FGL1, FHL2, FKBP10, FLRT3, FOXA2, FOXL1, FOXL2NB, FOXQ1, FRK, FRMD4B, FRMD8, FSTL3, FXYD6-FXYD2, FYB1, FYCO1, FZD5,
GABRE, GALNT15, GALNT5, GAREM1, GASK1B, GCNT3, GDA, GDPD5, GGT1, GLIS3, GNAI1, GNAZ, GNB4, GNG11, GOLGA8B, GPR162, GPR173, GPR35, GPRC5C, GPRC6A, GRAMD2B, GRAMD4, GRB14, GSAP, GSTA3,
GSTT2B, GTF2IRD2B, H2BC4, H2BC9, H3C7, H4C15, HBA2, HEXA, HEXD, HEYL, HHEX, HLA-A, HLA-B, HLA-C, HLA-DRB1, HLA-F, HNF1A, HNMT, HOXA10, HOXA13, HOXA9, HOXB13, HOXD3, HOXD4, HPGD,
HSD17B2, HSD17B8, HSDL2, HSPA12A, HTRA1, ID1, IFITM1, IGFBP1, IGFBP7, IGSF3, IGSF5, IL1RAPL1, IL20RA, IRAK3, IRS1, ISG15, ISL1, ITGA2, ITGA7, ITGB8, ITPK1, ITPRID2, ITPRIPL1, JPH2, KCNG1,
KCNH2, KCNH3, KCNH4, KCNK5, KCNK6, KDELR3, KIAA0513, KIF13B, KITLG, KLF5, KRT222, KRT7, LAMA4, LCP2, LDAF1, LDHB, LGALS3, LHX1, LMO7, LNX1, LONRF2, LONRF3, LPAR1, LRRC61, LRRC75B,
LTBP1, LY75-CD302, LYPD1, LZTS1, MAGEH1, MAP3K5, MAP7, MAP7D3, MAPK8IP1, MARCHF9, MATN3, MBOAT1, MDGA1, MDK, MEIS3, MISP, MLPH, MMD, MMP14, MMP15, MMP7, MORC4, MPP2, MS4A8, MT1A,
MT1M, MTMR11, MTUS1, MUC13, MYEOV, MYH1, MYLK, MYO5B, MYO9A, NACC2, NCKAP5, NDE1, NDRG2, NECAB1, NEK9, NES, NEURL1B, NGEF, NHS, NKX2-5, NR2F1, NR5A2, NRP1, NRP2, NSUN5,
NT5C3A, NUP50, NUPR1, OASL, ONECUT2, P3H4, PALM2AKAP2, PARP9, PCCA, PCDH7, PCDHB11, PCDHGA5, PCP4, PCSK5, PCSK6, PCSK9, PDE7A, PDE9A, PDGFRB, PDK3, PDK4, PDXK, PDZD8, PDZK1IP1, PELI3,
PERP, PGC, PHTF2, PIK3AP1, PIK3R3, PIM3, PITPNM1, PITX1, PKDCC, PKP3, PLAAT4, PLCD3, PLEKHA1, PLEKHA4, PLPP2, PLXNB1, PMEPA1, PON2, POPDC3, PPARG, PPP1R16A, PRDM8, PRELID2, PRKAA2, PRKD1,
PROB1, PROCR, PRRX2, PRSS23, PSD3, PSD4, PSMB10, PSMB8, PSME1, PSME2, PSPN, PTPRE, PTPRH, PTPRS, PTPRU, RAB27B, RAB34, RAD51AP2, RAMP1, RANBP17, RASAL2, RASGRF2, RASSF2, RASSF6, RBM47,
RBP1, RCC1L, RDH10, REG4, RERG, RETREG1, RGS17, RHOU, RIMBP2, RIMS3, RIPK3, RIPPLY2, RNF217, RNF31, RPE65, RPL9, RPS6KL1, RSBN1L, RSPH14, RTN2, RXRA, S100A4, SCARA5, SCARB2, SCML1,
SCN4A, SCNN1A, SEC11C, SEC14L2, SEMA3B, SEMA3C, SEMA6B, SERINC5, SERPINA3, SERPINA5, SERPINB9, SERPINE2, SGK1, SGPP2, SH3TC1, SHH, SHISA2, SHISA4, SHROOM4, SIPA1L2, SLC15A1, SLC16A14, SLC16A4, SLC25A29, SLC25A40,
SLC35D3, SLC37A1, SLC38A10, SLC38A4, SLFN11, SMARCD3, SMPDL3A, SNRPN, SNTA1, SNTB1, SNURF, SNX19, SOCS6, SOS1, SOX4, SPATA6, SPATS2L, SPRY1, SPSB1, SPTBN2, SRD5A1, SRGN, SRI, SRRM3, SSTR5,
ST18, ST3GAL5, STBD1, STC2, STEAP1, STEAP2, STING1, STK17A, STMN3, STON2, STRA6, SUCNR1, SULF2, SULT1A1, SURF1, SYNE1, SYNE2, SYNGR1, SYT14, SYTL2, TAAR1, TACSTD2, TAPBPL, TBC1D8, TBL2,
TBX18, TCF7L2, TCIM, TCN2, TCTA, TEX2, TGFBI, THBS1, THBS2, THSD4, TIGD5, TIMP1, TIMP4, TLR3, TLR4, TM4SF18, TMEFF2, TMEM100, TMEM120A, TMEM158, TMEM184A, TMEM243, TMEM248, TMEM270, TMEM60,
TMSB15B, TMSB4X, TNFAIP2, TNFRSF14, TNFRSF19, TNFRSF1B, TNFRSF8, TNFSF10, TNFSF15, TNIK, TNS3, TPST1, TRAF5, TRAM1L1, TRIM10, TRIM15, TRIM6-TRIM34, TRPV2, TSC22D1, TSPAN1, TSPAN11, TSPAN15, TSPAN31, TSPAN8, TTI2,
TUBA4A, TUSC3, TUT4, TYSND1, UACA, UBA7, UGT1A10, UGT1A3, UGT1A8, UNC13A, UNC13C, UNC93B1, USH1C, UXT, VCAN, VDAC2, VIPR1, VNN1, VNN2, VWA5A, WDR17, YWHAG, ZC3H12B, ZC4H2, ZDHHC23,
ZDHHC24, ZFAND5, ZNF138, ZNF280B, ZNF502, ZNF518B, ZNF558, ZNF785

Down-regulated or lower (1754):
MTHFD1, TBC1D5, ZNF566, ACSL1, LRRC8B, METTL21A, TRIML2, RACK1, CSTF3, MPZ, MEMO1, LRP3, ARPC2, ZNF256, HNRNPU, LEPROT, ACSF3, TMEM171, ACTRT3, PCMT1, C1orf115, ATP2B1, CDK2, CHEK2, EHD3,
CSRNP3, FTO, SNX5, BCAR3, EHD4, POMP, NOLC1, PLCXD1, NOP56, TENT4B, FBXO27, KCMF1, METAP1, CHRNB1, ZC3H7B, PPP1CC, FXYD5, SPRED3, ZNF589, RUSC2, RPL5, AFG3L2, OLFM1, KPNA6, DUS2,
HMGCS1, MPHOSPH6, H4C15, XKR9, SFXN1, ZNF280C, TRIM44, TOP2B, NOCT, PDZD4, CUL4B, PKP4, DNAJC6, H2BC15, H2BC26, DYSF, TAMM41, ZNF793, EBNA1BP2, LIN9, NRDC, SPHK1, CHIC2, ADARB1, ALAS1,
ZNF43, SHPRH, FLNC, H2AC12, FARS2, UNC13D, SEPTIN10, CEP192, H3C7, ARHGAP23, ZNF880, MCM8, GPR63, GRID2, ARHGAP21, PPP4R2, PKN2, CTNNBIP1, LRCH3, RAB3B, EEA1, ACD, COASY, BCS1L, NOP14,
B4GALT6, FGF1, NFASC, OPHN1, ZNF383, LAMC3, RSU1, PROSER2, PRMT3, NMD3, DNAJC13, VPS33A, PSME4, CNOT10, PRUNE1, EXOSC8, PDCD5, CERS6, HS3ST3B1, AXL, QPRT, NMRAL1, POLR1E, RCC1, DYNLT1,
TALDO1, NUP35, MYEF2, RPL11, PACSIN3, KATNAL1, NDC80, RPL21, ARHGEF18, SH3GL2, HAUS1, SATB2, GSPT1, CFAP144, PAF1, H2AZ1, SIPA1L3, HNRNPK, MTR, THBS4, PRPF40A, SNRNP40, BCL2A1, PARPBP, GCNT2,
ZNF114, PDSS1, SGO1, C1QL3, GNAI2, GALNT3, TRAIP, DAW1, DEPDC1, PARP4, FOCAD, MSN, NRSN2, KLHDC4, GLTP, STOML2, KCTD12, ETV5, HMCES, THNSL2, EIF4E3, WDR6, MTHFSD, NOX3, SSB,
FRAS1, POLR2C, PSMD7, VAT1, SF3A3, IFT54, CHRFAM7A, SPC25, SCN3A, PRPSAP2, SUMO1, ST6GAL1, FXR1, PANK2, BNC1, MVK, C1orf21, WWC1, RPRD1A, B4GALNT1, RPL15, NHP2, ELP2, TMEM265, DCTD,
MYO9B, MVD, SMN1, AHCTF1, RGS20, DKC1, FAM50B, RB1, FBXL16, MICAL2, RHBDD1, TBC1D2, CABYR, CPE, ECHDC2, MAPK8IP2, ALPK2, KLRC2, ROCK2, ST3GAL6, COTL1, TAC4, G3BP1, TNFSF12, ENSA,
ARHGEF28, ELP4, SOAT1, CACHD1, OSBPL6, NQO2, GATA5, GPR137, ALKBH6, THRAP3, DNM3, MRPL47, UNKL, WDR43, CHD1L, RUVBL1, MARCHF6, EIF4G2, ABT1, AK1, FBXO30, ZNF568, TMEM147, PSMD6, RFC4,
RNASEH2B, THOC5, NFKBIE, FRMD6, DFFA, ST6GALNAC3, TASOR2, SLC25A12, LETM2, MRPS9, FTCDNL1, ILF3, SLC7A8, THUMPD3, KIF18A, TUBGCP3, ATOX1, CDC37, SMAD2, PA2G4, PIF1, ELOA, PEAR1, RGMB, PSMF1,
IPO5, GSTT1, ERGIC1, STIL, NDC1, NELL2, CDV3, ELL, HACD2, CYB5D1, PSMD2, PRIM1, WASF2, NUP37, LIMCH1, SCN8A, ERCC6, USP37, MAPKAPK3, PDPK1, WASF3, UBA3, NSD2, MARK1, RAD21,
DTNA, CSMD3, TTC21B, PBRM1, E2F7, NME7, MRPL15, HOMER2, SAMD4B, RHOA, ECT2, CPVL, SIX4, NPM1, ALKBH5, ATAD3B, TBCB, VLDLR, RIOK1, RAET1E, GNB1, ING3, GPRASP2, DNAJA3, EIF4G1,
MICALL1, HSD17B14, CRIM1, SETD6, TNIP1, EXTL2, STXBP6, ZNF738, RPS4X, NFYC, NOL9, ZNF875, PLEK, ARHGAP11A, KDM6A, PKP2, NVL, DOCK4, NAP1L4, CCDC150, PRMT5, SRSF4, BBOX1, ESF1, CDYL2,
PSMG2, EXT1, PTPRG, FASTKD1, ZFP82, SH3KBP1, AGTRAP, KIF11, NUCKS1, CEP72, DDX1, HS6ST3, CETN3, MGAT5, EEF1A2, LAMB3, LAS1L, DTNBP1, NUDC, TAF1B, SYNCRIP, SNRPG, ZNF726, LRIG3, IL31RA,
XRCC6, ANKRD1, MUTYH, MOGS, GRAMD1B, PDS5A, SPOP, WNT5B, MAP4K4, STXBP4, LRIG1, ISOC1, MIMS1, E2F4, UBA52, CASP3, DHCR24, ESD, ANTXR1, LASP1, PSMB4, TAF2, CAPRIN1, HTATIP2, LOXL2,
MOK, TP53BP2, NUP133, ZNF649, DTL, NEIL3, DNAJC5, WDHD1, DYNC1H1, FBXO17, WDR33, NOC3L, FUNDC2, USP12, DKK3, POGLUT1, ABL2, PTDSS2, POLDIP2, LRRC36, FANCA, MDH1, APBA2, PAK4, POLR2E,
IGFBP2, ELL2, METAP1D, NUDT7, RPS12, EXOSC5, MMS19, CCT2, RNF180, MED10, SCRN1, RNLS, PAICS, RIOX2, MTBP, UTP4, PCID2, IPO8, USP34, INO80C, FRG1, C5orf63, COQ9, PIK3C3, PIAS2,
YBX1, CLDND1, MYO1B, PLCE1, HSPA14, CCT7, DDB2, RAI1, GLMP, FGF5, FBXL4, GUCY1A1, RHOBTB1, PLAT, UBL4A, PTK7, PCSK1N, SLC16A9, PRKCH, YY1, PPP1R7, ZNF257, DYNC1I2, KIF5C, QTMAN,
MELK, CYP24A1, COX4I1, NFKBIB, TIMM8A, CEP76, SSR3, POLR2L, ZNF585A, JARID2, NUP107, MARCHF4, DENND5B, GALC, CRNKL1, S1PR1, ADRB2, AAMP, PPP4R3A, ORC6, PI4K2A, ACTN1, RPL17-C18orf32, F8, CTIF,
HMOX1, P2RX5, LTN1, VPS29, PARP1, KDM1B, TMPRSS4, SEH1L, GINS1, RNPS1, AKT3, SNRPF, TOR1AIP2, PSMD13, ZHX3, VRK2, LSM14A, PAQR7, CRACD, RRP15, RANGAP1, ELAPOR1, COL3A1, OTULIN, RPL27A,
DNAJC19, SUV39H2, ZNF567, RPS9, SMC4, SIRT2, DYNC1LI2, MRPS5, BRD9, ZNF714, STEAP3, QSOX1, ERC2, MBD1, BTN3A3, PHAF1, CDC27, MLLT10, PHF21B, NUAK2, EOGT, ADI1, CUL4A, MYRIP, SAMD4A,
DNAJA2, PDGFD, NOL10, BARD1, ATP5F1B, NLRP3, SLC75A1, DACH2, NPEPPS, MTA3, NEK3, CHAF1B, ALKBH2, EPG5, ACLY, MCM6, RBBP8, MEST, NXN, PFDN1, ZNF778, SERPINE1, UBR3, AKAP10, ZSCAN12,
PPP4R1, AIDA, ARK2N, PIK3R1, LGALSL, SLC2A1, SARS2, GTF2H2, C19orf33, WWOX, CHST10, SHC1, COQ8A, NUF2, ZNF718, MCUR1, ACTR2, TMEM40, WDR59, ATL2, DARS2, MMS22L, WDR12, MKKS, SMURF2,
SNCAIP, ATXN7, NCAPH, SEMA4C, SLC7A1, SRSF3, DPY19L3, EWSR1, CTNNAL1, RBPJ, RPS13, DHDDS, DLAT, TENT5B, KPNB1, L3HYPDH, DAB2, CMC2, MERTK, RHBDF2, DMAP1, KIF1B, SLC12A2, OTUD3, TMEM97,
LRRC20, SMYD2, APLF, BUB1, TRNT1, NCK2, DMKN, GTPBP4, AFMID, CYLD, RNF181, PLK3, CNBP, UGT8, NLRP2B, CCNB1, CCDC18, TMF1, TRAM2, XPO1, COLGALT1, TK1, SMYD3, RUFY1, GPD2,
ANKRD44, SMU1, WDR75, HDAC9, MCAM, ADGRA3, EPHB2, NUP153, MORF4L1, ZNF146, ZNF404, SUCLG1, UCK2, EXOSC10, SERTAD4, NAALADL2, PSMD8, MUL1, APLP1, CD83, QPCT, SPAG5, NALF2, JPT2, CHURC1-FNTB,
DSC3, MRPS34, TOPBP1, PCNA, C6orf52, MRPL4, SCHIP1, HAT1, SDC4, SLC44A2, AP1G1, RAB33B, ZNF598, TYMS, FOXJ3, PHGDH, SNRPB, GPATCH11, PEBP1, RAB3GAP1, TARS1, PHF3, MTFR1L, CHRDL1, ZFP30,
TSPAN5, DDX39A, NBPF3, KRTAP11-1, SEMA3E, DOCK1, AKR1B1, PPP2R3B, FAF1, LRBA, API5, TBC1D14, DZIP1, NSUN6, CKAP2, NAP1L1, RUMY2, RBM17, IPO9, CDC7, RPL23A, NCKAP1, TMEM50A, HNRNPAB, ZNF85,
THOC3, LRPPRC, ARFGAP2, HAUS3, C3orf22, HMGN5, LRATD1, CXXC1, CAND1, NLK, TBC1D4, ASPM, MIA3, OSBPL10, ATP5F1A, ZNF672, ANXA3, COX6B1, VPS35, WNT7A, RADX, SNX8, FHIT, CMTM4, ARL2BP,
CSNK2A2, SLC35F3, ZSCAN18, FBXO10, SLFN13, HOXB2, BRIX1, AHCYL1, YOD1, STAM, GANAB, PTPN2, BOP1, YIF1B, ANKLE2, DMD, RUMY1, CKAP2L, CAVIN1, PHAX, TTK, ACOT7, C5orf22, ZNF229, ZNF544,
ARHGAP40, URI1, NUFIP2, SPRING1, GLRX3, USP51, KLHL23, LIN37, DLGAP3, UQCRFS1, VWDE, BACE2, DGKZ, NAA20, SCARB1, CILK1, SCML2, PTPN11, TEAD1, GRK3, TRMT6, DCLK1, LYAR, HEATR3, SERPINI1,
RECK, MASTL, RAP2B, MCM5, PGAP1, APBB1, PYCR2, STON1, MAP3K7, TMOD3, WDR44, SERF1A, FBXO45, PSMD4, ATG7, LRRC69, WRNIP1, SF3B1, GART, CKAP5, ZNF354C, CTPS1, ATP13A3, UBA2, GSTM1,
EYA3, USP48, N4BP1, ZNF583, BPNT1, SUSD4, RPS2, PSRC1, WRN, EXT2, POLR2I, ZNF639, USP25, RNF115, DTNB, SMCHD1, KCNJ12, ACTN4, ZNF607, FASN, VAX1, PMVK, ORAI1, KLHL13, CWF19L1,
FREM2, IPO11, NOL7, TMCC3, RPP40, TERF2IP, NME4, DNM2, ZBTB2, KXD1, RHOG, ARHGAP19, NFATC2, CENPA, LRRC4C, TRIP6, CFL2, NUP160, ARL13B, ODAD2, PODXL2, LAMP2, AUP1, FAF2, PUDP,
PIGS, SNUPN, BRD7, CDK4, STARD13, SRP72, RAB9B, IGFBPL1, PSORS1C1, PPP1R8, RBM42, RRAD, OCLN, STRN, PSMC3, CCDC121, MSRB3, MED30, PLEKHG5, PCDH20, TUBB6, SRBD1, CFAP20, SH3BP5L, ERI1,
ZFP28, TUBA1C, ZNF286A, IDI1, OGFOD1, RPLP2, NUDT15, ARHGEF6, DSG2, CDK17, TRNAU1AP, ZNF570, GLDC, EEF1A1, NOMO3, DSE, CA8, TMEM170B, SLC4A1AP, PRMT7, ILK, IDH3B, SLC25A5, STK39, LDLRAD3,
TASOR, COL5A2, TSPAN4, GINS4, DHCR7, ZNF30, TXNRD2, ZNF829, NABP1, TTC39C, PPP3R1, COX10, VPS35L, CDC42SE1, IGF2BP2, NSD1, IARS2, PLEKHG4, DHX15, PPL, NSUN2, HEG1, PPP2R2A, EXOC2, TMEM14B,
TM4SF19, NLRP2, LTA, BABAM1, ZNF90, MTRR, CFAP251, RAPH1, PRKAG2, ZNF614, NPM3, GLYR1, PPT1, MB21D2, MANEA, ZNF626, KCTD3, IMMT, PHF6, HP1BP3, ZNF185, ZNF23, RNMT, DNPEP, PRTFDC1,
ESM1, NIF3L1, ALDH9A1, RBP7, GALNT14, UVSSA, FABP5, RAI14, RGS10, CIP2A, SOAT2, DLG1, CENPE, XRCC5, MED13L, KCNH8, HMOX2, ENOX2, ZNF813, PRDM4, FBXL18, RCC2, NAPRT, QTGAL, MED4,
MTPAP, DDX17, ZWINT, PCNX4, NXT1, PLOD2, GUF1, EIF2B1, COX20, ALKBH8, MTMR14, HBEGF, ELMOD1, TRIP12, BTBD3, GATA2, ERAL1, TFG, NUDCD1, BEST3, TBCE, GABBR2, LTB, NR2C2, ACP7,
ZNF883, TYW3, PTCHD1, PRP4K, CHMP1A, TEX48, EEF1B2, KIF14, LPAR3, COG4, NDST1, CCDC85A, AHNAK, MYPN, NUP43, MMADHC, ZNF521, SLC25A13, SDHB, ARHGAP29, VSTM1, PHIP, CDC5L, TRPV1, PEPD,
SNTB2, ITPR1, LDHC, OGDHL, NDUFS2, TGFBRAP1, CASP8AP2, ASDURF, PTX3, NALF1, LPIN1, MAEA, QRICH2, FASTKD5, SLC19A1, RNASE3, H1-2, SEC14L1, GXYLT2, CASP8, NCAPG2, LIMD1, SLC1A3, CSNK1E, SPRYD7,
MYL9, ANKRD33B, PREX1, DUSP10, DHFR2, PLK4, SBNO1, OSBP2, TASP1, UBIAD1, SHMT1, RNF168, CTSC, CDCA2, EIF3L, RIMS4, PSMD14, PBX3, SVIL, TOM1L1, CAMSAP2, KCTD20, NUDT21, SH2D5, CENPF,
ENPP5, ARMCX4, MAP10, IMPDH2, HMGCR, UTP25, GNPDA1, ENO1, AFAP1, NSDHL, COPS3, LRRC58, CSE1L, KIRREL2, NEDD4L, PARVB, NME1-NME2, RPL35A, TTLL10, GPATCH1, CLTB, BLTP3B, ZNF382, SLC15A4, APBB2,
NAAA, SACK1G, SAAL1, RPSA, STK40, ZBTB38, HMMR, NUDT5, POLR2D, PHLPP2, ADAMTS16, RABIF, SLC25A3, WDR74, RHPN2, ANAPC4, TPM3, LRRC8C, RFLNB, PRLR, NLN, GCLM, ZFAND2B, ZNF692, XPO4,
CLCN5, ACTC1, UQCRC1, KLHDC3, LTF, GINS3, ZNF470, CFH, PCDHAC1, ARG2, SYDE1, PRPF38A, TRAF6, KIAA1549L, RPUSD3, LGALS12, SYT10, HSFX1, MAPK8, RNASEH2A, HDGFL2, XKR8, YY1AP1, BROX, SASH1,
YTHDF2, UAP1, DUSP7, L3MBTL4, PRDM6, PSME3IP1, TERT, PDPR, C8orf58, KIFC3, WTIP, GALE, LATS2, CMTR2, EIF4G3, FTL, PIP5K1A, RAB32, LRRN4, CCDC138, MFN1, LAMA4, DNAJC21, DOCK5, SKA1,
FBXO43, SYDE2, CC2D2A, RPIA, ZNF577, TFB1M, TNFRSF25, QPCTL, NUP98, TIMCC, ARMCX5-GPRASP2, HPS4, RASGEF1C, GON4L, BTBD7, EXO1, MIS18BP1, ZNF565, SH2B3, SLC25A26, CUL2, RAB38, FNBP1, HTR7, EEF1E1,
RPL29, ANKRD50, ZNF585B, TBC1D7, PHLDB2, ECI2, NUDT19, PFDN2, EIF3K, TMEM178B, FKBP1A, CCNY, SPRTN, CDKN2B, FAM168B, ARHGDIG, KLF7, STS, ZNF507, KLHL29, ITGA5, EIF2AK4, ZCCHC3, ZDHHC7, TMEM43,
CENPI, IFFO2, ORC3, SMARCE1, REPS1, KDM1A, CNNM1, SLC7A2, GTF3A, GFM2, EIF3M, FBXL5, GJD3, TENM3, RANBP9, DISP1, XPO5, CTR9, KYAT3, MTMR1, MACROH2A2, TXLNG, DKK2, CEP89, SNX2,
NEDD4, HBS1L, COL12A1, TIMM50, USP32, ELOVL6, CCDC59, GPR27, ZXDC, POGK, TXNRD1, SNU13, SLC26A2, RSL24D1, ENTPD7, CNOT1, CDCA4, SLC26A7, ZNF345, CD70, EGLN1, UBE2E3, EFCAB13, OSBPL11, KATNB1,
SRRD, SLC39A1, CDK6, PBX1, SRSF10, CLSTN1, HEATR5A, SEPTIN2, PHF11, SOCS2, MYL2, ORC4, KARS1, FUBP1, PHRF1, CAMK4, CENPU, FSTL1, FLII, DZIP3, SHQ1, STK4, ZNF529, ANKRD27, ZC3H11A,
TAF4B, TIAM1, NANP, SMC6, KLHL14, ECE1, ASTN1, TUB, SH3BGRL3, PRIMPOL, DDOST, CYTH3, CEP135, PRKDC, DBN1, ATMIN, HMGXB4, ERCC3, PSENEN, FHOD1, PDCD11, MED29, GARRE1, RPGRIP1L, NOSIP,
ADTRP, TBX3, TACC3, NDUFA10, DRG2, TWF2, GOLPH3, H2BC14, MGME1, SPDL1, SMPD4, ZNF71, SLC47A1, KCTD15, ZFR, HAUS5, ZNF470-DT, MT1E, GMEB1, DPY30, POGLUT3, FMNL2, HSP90AB1, TRIP10, ZNF486,
DARS1, PDCD2L, ARHGEF39, NXPE3, CEP170, OCIAD2, IL32, KIF2C, NUTF2, CCND2, PRKAR2A, PSPC1, KIF15, NSFL1C, H2BC18, NPC1, ANKRD40, SQLE, HENMT1, ADAM23, PKN3, KIAA0586, USP22, SENP2, WDFY2,
CCT5, MT2A, FZD2, STMN1, HTATSF1, SIN3B, FGD6, U2AF2, CRMP1, LMNB2, METAP2, TGM2, LAMA1, UTRN, FCF1, HSD17B7, OTULINL, SPECC1, STK25, HARS1, PRIM2, MAIP1, CCT4, NUP155, CBX1,
CAPN2, SLC35B4, CHN1, RPL32, IL1A, TAF1A, CTNND1, WDR26, ZNF593, DAGLB, CCDC85C, ARL8B, DDX56, COPS6, RSPRY1, ICE1, KLF12, SMARCC1, PGCKA1, SLC25A2, MAGEA12, PWP1, UBXN11, CD151, ACCS,
SMG9, CTCF, RIC8A, ADGRV1, CSDE1, CLPTM1L, DCTN1, NIN, POLR1B, IMMP2L, BLTP2, ZFP14, FMNL3, EXOC3, EMC1, ATG3, DLGAP5, CCN2, AMFR, PARVA, ARID1B, SDK2, GJB3, CRYGC, WDR54,
ZNF569, CPNE2, LARP4B, ETF1, MKRN2, CARS2, METTL8, EFR3B, PTPN14, PGM2, CDKAL1, DCP1A, DHX38, RPL22L1, ALK, BCL11A, GID4, H2BC3, USP39, NOP58, CDIP1, HELB, FAM131A, ABI1, NCAPG,
NUP93, ITM2A, MRPL19, SSRP1, AP2M1, ZNF573, WWC2, TXNRD3, AP1M2, RAN, TMCC1, CNPPD1, RRM1, CELF1, SMG5, CMIP, DRC8, JAGN1, XRN2, DPF1, AOX1, PLA2G4A, SLC20A2, PTBP1, ERCC2,
SBF2, MSH2, CASQ2, CCDC117, RGPD8, PWWP3B, SORCS2, CDKN2A, VEPH1, NCR3LG1, ZNF331, TLCD1, MAP3K21, PPP3CA, FIRRM, CIAO2B, MTMR12, RFWD3, ETS1, CD163L1, PRKCQ, POLR2H, CDC73, SMAP1, DAG1,
MRPL3, ARAP2, RND3, GALNT10, NEMP2, DESI2, DEPDC1B, NIP7, ZDHHC22, RAP1B, TMEM14C, ZNF790, CSTF2, PMFBP1, INTS7, ANKRD18B, TPD52L2, LRCOL1, WTAP, KRI1, FIBIN, H2AC14, NEDD1, ILKAP, DIAPH3,
DENND2A, IRAK2, SERBP1, OSBPL1A, NEMP1, H1-4, TMX4, PLAAT1, SPEF2, RILPL2, GALNS, MED28, H3C13, DDX10, RMND1, SF3B3, PPIL4, ANP32A, IKZF2, NR3C2, FAM111A, DIMT1, CHSY3, ATAD2, DDX54,
CLASP2, VARS1, NASP, RFESD, RABGGTB, COMMD3, KATNA1, LXN, TSLIG3C, SEPTIN6, ASAP2, PITHD1, CALHM4, CYFIP1, FYN, PCYT1A, TUFT1, SH3D19, SHCBP1, OXSR1, CEP15, ADNP2, EPRS1, ZC3H12C, POLR3B,
TMEM38A, C1orf198, DNM1L, FLVCR1, CAPNS1, AFDN, ATP6V0A4, B3GLCT, ARMCX1, NDUFS3, E2F3, TTC27, SLC9A5, C16orf96, MAOA, LHX2, USP47, COLGALT2, KIF4A, GSK3B, LLGL1, EEF1G, TMEM74, SLC35F2, CDC123,
CA2, CCZ1B, TIMM44, DNAJB6, PLEKHG4B, ATP13A2, CIAPIN1, KIF13A, TRIO, NAE1, UCHL5, DVL3, TCAF2, CHGB, GBE1, RAB3GAP2, THOC7, CLIP4, NPIPB5, DNAJC8, CNN3, UXT, FAM117A, UROD, DUSP5,
ZNF850, ARHGEF1, SUCLG2, CCDC9B, CPSF2, HEATR1, SLC22A17, PRR11, SUPT6H, RSRC1, TANGO6, ALOX5AP, SLC26A4, ELAC2, FMO4, DOCK3, DEK, ODF2, SLC16A7, RFC3, ITSN2, MCM7, GPN1, RYBP, SLC9A2,
FAM241B, MTFR2, ELP3, CMSS1, DEPDC5, HERC4, PFKP, CDK14, PIKFYVE, H2BC13, RIMS2, CRACR2A, AMOTL2, STK32B, TEX15, CDK5RAP3, ARHGAP31, PCDHAC2, B3GALT1, ARHGAP25, GLUL, NAT8, USF2, KCTD19, TOP3A,
TRIM16, SWAP70, PRPF19, FDFT1, FAAP24, PLEKHA2, ZNF549, HDAC2, TENT4A, BCL7A, IL1RAP, PEA15, LDLR, CENPT, ASCC3, VPS16, MIOS, PDCD6IP, GTF3C3, ZNF395, TGM4, ZNF625, GADD45GIP1, AJUBA, NAT10,
ABCB7, RPL7L1, KIF26A, ACO1

Gene list: GSE228106 0 V 1 PACLITAXEL HUMAN
Study: GSE228106
